Organism: Homo sapiens
Source: Enrichr library LINCS L1000 Chem Pert
Set type: genes differentially expressed after treatment with a drug or compound
Resource: https://clue.io/

Up-regulated or higher (85):
LOXL1, ACAA2, MYL4, MELK, TFDP2, BTN3A3, CLN3, PLXDC1, ABR, CAPN10, ABCC3, CAMKK2, CLCC1, GPR22, CDC45, ABAT, CASKIN2, UMPS, COPZ2, KIF15, EDAR, LST1, C6orf62, CDC40, HLTF,
IVNS1ABP, C11ORF48, ACSF2, DCUN1D4, ALDOB, MTERF3, HEG1, AURKB, ANKRA2, DICER1, FBL, IGHM, PHGDH, SZRD1, NOSIP, HSP90B1, SMNDC1, AP1M2, RFX1, LIMCH1, SYNGR3, EP300, ERG, ANKRD12, LHX2,
HEBP1, CFH, PMM2, CD81, ERLIN1, CDHR1, BAP1, GSTM1, KIF5C, AKR1C3, SPPL2B, AMZ2, DNAI2, ATF7IP2, ABCA1, B3GALT1, CAPZA2, CD84, HERC6, BASP1, ZNF512B, NR0B2, AMDHD2, HEMK1, POLD4,
HLF, TGFB2, GLO1, PTK2B, NR0B1, RITA1, HSD17B11, ZNF586, C5, RHOV

Down-regulated or lower (43):
- RTN3 (reticulon 3)
- ZNF862 (zinc finger protein 862)
- KRAS (KRas proto-oncogene, GTPase)
- ACOT7 (acyl-CoA thioesterase 7)
- ECEL1 (endothelin converting enzyme like 1)
- DDR2 (discoidin domain receptor tyrosine kinase 2)
- L1TD1 (LINE1 type transposase domain containing 1)
- EBP (EBP cholestenol delta-isomerase)
- YRDC (yrdC N6-threonylcarbamoyltransferase domain containing)
- HUNK (hormonally up-regulated Neu-associated kinase)
- DIDO1 (death inducer-obliterator 1)
- LSR (lipolysis stimulated lipoprotein receptor)
- CTNNA1 (catenin alpha 1)
- HUS1 (HUS1 checkpoint clamp component)
- PPP1R17 (protein phosphatase 1 regulatory subunit 17)
- ANAPC5 (anaphase promoting complex subunit 5)
- CPSF7 (cleavage and polyadenylation specific factor 7)
- MTCL1 (microtubule crosslinking factor 1)
- COPS8 (COP9 signalosome subunit 8)
- CD33 (CD33 molecule)
- ZNF821 (zinc finger protein 821)
- CTTN (cortactin)
- PRMT8 (protein arginine methyltransferase 8)
- FZR1 (fizzy and cell division cycle 20 related 1)
- L1CAM (L1 cell adhesion molecule)
- BRAP (BRCA1 associated protein)
- NPAS2 (neuronal PAS domain protein 2)
- SLC22A17 (solute carrier family 22 member 17)
- DAXX (death domain associated protein)
- RADX (RPA1 related single stranded DNA binding protein, X-linked)
- CSGALNACT2 (chondroitin sulfate N-acetylgalactosaminyltransferase 2)
- DYRK1B (dual specificity tyrosine phosphorylation regulated kinase 1B)
- YME1L1 (YME1 like 1 ATPase)
- RC3H2 (ring finger and CCCH-type domains 2)
- CDK10 (cyclin dependent kinase 10)
- LPGAT1 (lysophosphatidylglycerol acyltransferase 1)
- BCL7A (BAF chromatin remodeling complex subunit BCL7A)
- CLPP (caseinolytic mitochondrial matrix peptidase proteolytic subunit)
- IDH3G (isocitrate dehydrogenase (NAD(+)) 3 non-catalytic subunit gamma)
- ST8SIA3 (ST8 alpha-N-acetyl-neuraminide alpha-2,8-sialyltransferase 3)
- IL1R1 (interleukin 1 receptor type 1)
- FGA (fibrinogen alpha chain)
- PARM1 (prostate androgen-regulated mucin-like protein 1)

Gene list: CPC012 A375 6H-BRD-K21672423-10.0
